# CPC019 A375 6H-BRD-K34363599-10.0

Organism: Homo sapiens
Source: Enrichr library LINCS L1000 Chem Pert
Set type: genes differentially expressed after treatment with a drug or compound
Resource: https://clue.io/

Up-regulated or higher (163):
ABCA5, ADAMTS7, ADCY2, ADH5, AKR1B1, AKT1, ALG12, ANP32A, AP1S1, AP2S1, APEH, AQP1, ARID5B, ASRGL1, ATP11A, ATP2C1, ATXN10, BAP1, BCL2L14, BCLAF1, BEX4, C11orf71, C2CD5, C5, CA14,
CALU, CAP2, CAPG, CAPN10, CARMIL1, CBLL1, CCDC106, CCDC59, CCL25, CCND2, CCR9, CDC20, CDH3, CDHR1, CDK17, CDKN2D, CEP76, CERS4, CFH, CHD8, COL8A2, COPS7B, COPS8, CPD, CPED1,
CYP3A43, DAP, DBH, DCAF10, DHRS7, DICER1, DNAH9, DOCK9, DRD2, DTNA, DYRK2, EI24, ELAC2, ENDOU, ENTREP3, EPOR, ERLIN1, EZH2, FBXL12, FBXO9, FERRY3, FGF5, FZD3, GAPDH, GPR107,
GREM2, GRID2, GRIK1, GYS1, HAVCR1, HEMK1, HLF, HNF4G, HOMER2, HOXA1, HSD17B11, IGFBP1, IL27RA, INKA2, ITGA2B, ITGA5, JPT2, JUN, KIF5C, LAP3, LFNG, LOX, MAIP1, MNAT1, NABP1,
NIPSNAP1, NOSIP, NPEPL1, NPTN, NPTX1, NQO2, NR0B1, NR0B2, ODR4, OGFRL1, P4HA2, PAX4, PCDH7, PHKB, PLSCR2, PLSCR4, PLXDC1, PLXNA1, PODXL, POLR3F, PPP1CA, PPP1R14B, PRCP, PRX, PSMB5,
PTK2B, RAD50, RASGRP2, REEP4, REEP5, RIMS2, RNASEH2A, RPA1, RREB1, SERPINB13, SLC27A3, SLC29A1, SLC30A10, SLC38A6, SMC1A, SMNDC1, SNAPC3, SNCA, SOX11, SPINK2, SPPL2B, SQLE, SRC, SYK, SYNGR3,
TAF1A, TAF4, TCERG1, TGFB2, TRIM13, UBE2C, UBQLN2, UTP14A, VWA7, WASHC3, XBP1, ZNF443, ZNF512B

Down-regulated or lower (49):
- GRB7 (growth factor receptor bound protein 7)
- DDX27 (DEAD-box helicase 27)
- DNPH1 (2'-deoxynucleoside 5'-phosphate N-hydrolase 1)
- MYO1F (myosin IF)
- CENPC (centromere protein C)
- APOC4 (apolipoprotein C4)
- ASAP3 (ArfGAP with SH3 domain, ankyrin repeat and PH domain 3)
- EML3 (EMAP like 3)
- ATP6V1C1 (ATPase H+ transporting V1 subunit C1)
- GABRR2 (gamma-aminobutyric acid type A receptor subunit rho2)
- AKAP9 (A-kinase anchoring protein 9)
- CCDC92 (coiled-coil domain containing 92)
- FLT1 (fms related receptor tyrosine kinase 1)
- CDH2 (cadherin 2)
- ADAMTS2 (ADAM metallopeptidase with thrombospondin type 1 motif 2)
- PUF60 (poly(U) binding splicing factor 60)
- CD320 (CD320 molecule)
- ALPG (alkaline phosphatase, germ cell)
- NGRN (neugrin, neurite outgrowth associated)
- RADX (RPA1 related single stranded DNA binding protein, X-linked)
- CLOCK (clock circadian regulator)
- CAPZA2 (capping actin protein of muscle Z-line subunit alpha 2)
- EPHA4 (EPH receptor A4)
- GATA2 (GATA binding protein 2)
- CD8A (CD8 subunit alpha)
- COL18A1 (collagen type XVIII alpha 1 chain)
- AP1S2 (adaptor related protein complex 1 subunit sigma 2)
- ARHGAP15 (Rho GTPase activating protein 15)
- ZNF821 (zinc finger protein 821)
- COPB2 (coat protein complex I subunit beta 2)
- PRSS23 (serine protease 23)
- DNASE1L1 (deoxyribonuclease 1 like 1)
- CD86 (CD86 molecule)
- COL10A1 (collagen type X alpha 1 chain)
- H2BC8 (H2B clustered histone 8)
- CYP1A1 (cytochrome P450 family 1 subfamily A member 1)
- ADAM17 (ADAM metallopeptidase domain 17)
- DCAF8 (DDB1 and CUL4 associated factor 8)
- AAGAB (alpha and gamma adaptin binding protein)
- DHRS9 (dehydrogenase/reductase 9)
- GRN (granulin precursor)
- APOA1 (apolipoprotein A1)
- ATRX (ATRX chromatin remodeler)
- FN1 (fibronectin 1)
- PTK2 (protein tyrosine kinase 2)
- ASGR2 (asialoglycoprotein receptor 2)
- FOXG1 (forkhead box G1)
- TP53BP1 (tumor protein p53 binding protein 1)
- ATAT1 (alpha tubulin acetyltransferase 1)
